Organism: Homo sapiens
Source: Enrichr library LINCS L1000 Chem Pert
Set type: genes differentially expressed after treatment with a drug or compound
Resource: https://clue.io/

Up-regulated or higher (108):
- PRUNE2 (prune homolog 2 with BCH domain)
- ALDH7A1 (aldehyde dehydrogenase 7 family member A1)
- PXDN (peroxidasin)
- NPEPL1 (aminopeptidase like 1)
- ACKR3 (atypical chemokine receptor 3)
- TUBA1A (tubulin alpha 1a)
- PLCB1 (phospholipase C beta 1)
- YPEL5 (yippee like 5)
- C1S (complement C1s)
- FADS3 (fatty acid desaturase 3)
- HBP1 (HMG-box transcription factor 1)
- TPP1 (tripeptidyl peptidase 1)
- RARRES1 (retinoic acid receptor responder 1)
- NARF (nuclear prelamin A recognition factor)
- EGFR (epidermal growth factor receptor)
- NUPR1 (nuclear protein 1, transcriptional regulator)
- GAA (alpha glucosidase)
- CYTH1 (cytohesin 1)
- GABRP (gamma-aminobutyric acid type A receptor subunit pi)
- ORAI3 (ORAI calcium release-activated calcium modulator 3)
- BNIP3L (BCL2 interacting protein 3 like)
- EPAS1 (endothelial PAS domain protein 1)
- TRIM22 (tripartite motif containing 22)
- DKK3 (dickkopf Wnt signaling pathway inhibitor 3)
- CAV1 (caveolin 1)
- HDAC6 (histone deacetylase 6)
- LOX (lysyl oxidase)
- AKR1C1 (aldo-keto reductase family 1 member C1)
- TSC22D3 (TSC22 domain family member 3)
- GLUL (glutamate-ammonia ligase)
- ALDH6A1 (aldehyde dehydrogenase 6 family member A1)
- CHRDL1 (chordin like 1)
- SNCA (synuclein alpha)
- TPM2 (tropomyosin 2)
- CRYAB (crystallin alpha B)
- SLC14A1 (solute carrier family 14 member 1 (Kidd blood group))
- LIMS1 (LIM zinc finger domain containing 1)
- MTSS1 (MTSS I-BAR domain containing 1)
- ITGBL1 (integrin subunit beta like 1)
- GPNMB (glycoprotein nmb)
- SPARC (secreted protein acidic and cysteine rich)
- SULF1 (sulfatase 1)
- CD59 (CD59 molecule (CD59 blood group))
- ZBTB16 (zinc finger and BTB domain containing 16)
- FN1 (fibronectin 1)
- SH3BGRL (SH3 domain binding glutamate rich protein like)
- SEZ6L2 (seizure related 6 homolog like 2)
- CIAO3 (cytosolic iron-sulfur assembly component 3)
- SOD2 (superoxide dismutase 2)
- FABP4 (fatty acid binding protein 4)
- RSRP1 (arginine and serine rich protein 1)
- AMIGO2 (adhesion molecule with Ig like domain 2)
- AKR1C2 (aldo-keto reductase family 1 member C2)
- EFEMP1 (EGF-like fibulin extracellular matrix protein 1)
- ITGB5 (integrin subunit beta 5)
- THBS3 (thrombospondin 3)
- MYO5C (myosin VC)
- P4HTM (prolyl 4-hydroxylase, transmembrane)
- AHNAK2 (AHNAK nucleoprotein 2)
- GSN (gelsolin)
- SYT17 (synaptotagmin 17)
- INHBA (inhibin subunit beta A)
- LXN (latexin)
- ARMCX1 (armadillo repeat containing X-linked 1)
- DPYSL2 (dihydropyrimidinase like 2)
- PNRC1 (proline rich nuclear receptor coactivator 1)
- TP53I3 (tumor protein p53 inducible protein 3)
- TCEAL4 (transcription elongation factor A like 4)
- PPL (periplakin)
- DEPP1 (DEPP autophagy regulator 1)
- FTH1 (ferritin heavy chain 1)
- CRIP1 (cysteine rich protein 1)
- LDOC1 (LDOC1 regulator of NFKB signaling)
- TBC1D9B (TBC1 domain family member 9B)
- NOL3 (nucleolar protein 3)
- SOX4 (SRY-box transcription factor 4)
- NOP53 (NOP53 ribosome biogenesis factor)
- VTCN1 (V-set domain containing T cell activation inhibitor 1)
- NNMT (nicotinamide N-methyltransferase)
- NEAT1 (nuclear paraspeckle assembly transcript 1)
- SLC38A2 (solute carrier family 38 member 2)
- ADIRF (adipogenesis regulatory factor)
- HLA-E (major histocompatibility complex, class I, E)
- AHNAK (AHNAK nucleoprotein)
- ABCC3 (ATP binding cassette subfamily C member 3)
- WDR45 (WD repeat domain 45)
- CD9 (CD9 molecule)
- CRABP2 (cellular retinoic acid binding protein 2)
- ANXA4 (annexin A4)
- PSIP1 (PC4 and SRSF1 interacting protein 1)
- RARRES2 (retinoic acid receptor responder 2)
- CTSD (cathepsin D)
- DRAM1 (DNA damage regulated autophagy modulator 1)
- PTPN13 (protein tyrosine phosphatase non-receptor type 13)
- SERPINE1 (serpin family E member 1)
- ITGB4 (integrin subunit beta 4)
- VCAN (versican)
- ST6GALNAC2 (ST6 N-acetylgalactosaminide alpha-2,6-sialyltransferase 2)
- CBLB (Cbl proto-oncogene B)
- SLC35E2B (solute carrier family 35 member E2B)
- C14orf132 (chromosome 14 open reading frame 132)
- KCNMA1 (potassium calcium-activated channel subfamily M alpha 1)
- TFPI (tissue factor pathway inhibitor)
- KRT15 (keratin 15)
- TMSB15A (thymosin beta 15A)
- WDR13 (WD repeat domain 13)
- H3-3B (H3.3 histone B)
- C1RL (complement C1r subcomponent like)

Down-regulated or lower (74):
- ABAT (4-aminobutyrate aminotransferase)
- ANP32E (acidic nuclear phosphoprotein 32 family member E)
- ATF5 (activating transcription factor 5)
- BAG2 (BAG cochaperone 2)
- BCHE (butyrylcholinesterase)
- BLMH (bleomycin hydrolase)
- CACYBP (calcyclin binding protein)
- CCND2 (cyclin D2)
- CCNE2 (cyclin E2)
- CD320 (CD320 molecule)
- CDC25A (cell division cycle 25A)
- CDC6 (cell division cycle 6)
- CDKN3 (cyclin dependent kinase inhibitor 3)
- CEACAM1 (CEA cell adhesion molecule 1)
- CEACAM6 (CEA cell adhesion molecule 6)
- CHD7 (chromodomain helicase DNA binding protein 7)
- CTSG (cathepsin G)
- CXCL1 (C-X-C motif chemokine ligand 1)
- CXCL14 (C-X-C motif chemokine ligand 14)
- CXCL8 (C-X-C motif chemokine ligand 8)
- CYCS (cytochrome c, somatic)
- DBF4 (DBF4-CDC7 kinase regulatory subunit)
- DTL (denticleless E3 ubiquitin protein ligase adapter)
- ECI2 (enoyl-CoA delta isomerase 2)
- EXO1 (exonuclease 1)
- FAM162A (family with sequence similarity 162 member A)
- FOSL1 (FOS like 1, AP-1 transcription factor subunit)
- GAL (galanin and GMAP prepropeptide)
- GATAD2A (GATA zinc finger domain containing 2A)
- GINS2 (GINS complex subunit 2)
- HERC5 (HECT and RLD domain containing E3 ubiquitin protein ligase 5)
- HMGCS1 (3-hydroxy-3-methylglutaryl-CoA synthase 1)
- IFIT1 (interferon induced protein with tetratricopeptide repeats 1)
- LAMP5 (lysosome associated membrane protein 5)
- LARP4 (La ribonucleoprotein 4)
- LBR (lamin B receptor)
- LEF1 (lymphoid enhancer binding factor 1)
- LTF (lactotransferrin)
- MAK16 (MAK16 homolog)
- MCM10 (minichromosome maintenance 10 replication initiation factor)
- MICAL2 (microtubule associated monooxygenase, calponin and LIM domain containing 2)
- MMP9 (matrix metallopeptidase 9)
- MOCS2 (molybdenum cofactor synthesis 2)
- MYBL2 (MYB proto-oncogene like 2)
- NAV3 (neuron navigator 3)
- NDUFAF4 (NADH:ubiquinone oxidoreductase complex assembly factor 4)
- PARP2 (poly(ADP-ribose) polymerase 2)
- PLAC8 (placenta associated 8)
- PLS1 (plastin 1)
- PMAIP1 (phorbol-12-myristate-13-acetate-induced protein 1)
- POLR3G (RNA polymerase III subunit G)
- POLR3K (RNA polymerase III subunit K)
- PPIF (peptidylprolyl isomerase F)
- PSAT1 (phosphoserine aminotransferase 1)
- RFC2 (replication factor C subunit 2)
- RPIA (ribose 5-phosphate isomerase A)
- RRS1 (regulator of ribosome synthesis 1)
- SCML1 (Scm polycomb group protein like 1)
- SHCBP1 (SHC binding and spindle associated 1)
- SKP2 (S-phase kinase associated protein 2)
- SLC43A3 (solute carrier family 43 member 3)
- SLIRP (SRA stem-loop interacting RNA binding protein)
- SNRPG (small nuclear ribonucleoprotein polypeptide G)
- SORD (sorbitol dehydrogenase)
- SPAG1 (sperm associated antigen 1)
- SPATS2L (spermatogenesis associated serine rich 2 like)
- SRM (spermidine synthase)
- TFF3 (trefoil factor 3)
- TIPIN (TIMELESS interacting protein)
- TPD52 (tumor protein D52)
- TSPAN8 (tetraspanin 8)
- UBE2S (ubiquitin conjugating enzyme E2 S)
- UCHL3 (ubiquitin C-terminal hydrolase L3)
- ZBTB18 (zinc finger and BTB domain containing 18)

Gene list: LJP006 MCF10A 24H-GSK-1059615-1.11
